Organism: Homo sapiens
Source: Enrichr library LINCS L1000 Chem Pert Consensus Sigs
Set type: genes differentially expressed after treatment with a drug or compound
Resource: https://maayanlab.cloud/sigcom-lincs/#/Download

Up-regulated or higher (246):
ABAT, ACOT9, ADAMDEC1, ADGRE5, ADIRF, ADK, AFP, AHSG, AHSP, AKIRIN1, AKR1C1, AKR1C3, ALAS2, ANXA5, APOA1, APOA2, APOB, APOLD1, APOM, ARC, AREG, ARL6IP1, ASPH, ATAD2, ATP1B3,
ATP8B1, AXL, BASP1, BEX1, C1QA, C2CD2, CA2, CCL5, CCNB1, CCNB2, CCNE2, CD14, CD44, CDC42SE1, CDH1, CDKN1C, CEACAM5, CEP57, CHMP6, CKB, CKS2, COG7, COL6A2, COL6A3, CPE,
CSAD, CSGALNACT1, CST7, CTSC, CXCL9, CYBRD1, CYTL1, DEF8, DEFA6, DNAJA2, DNAJA3, DNAJC9, EIF5A, EMC8, EMP3, EPCAM, ERI2, FABP1, FAM171A1, FAXDC2, FCGBP, FHL1, FN1, FYB1, G0S2,
GDF15, GEM, GINS1, GJA1, GNAS, GNG4, GOLT1B, GRIA2, GSPT1, GTF2H3, GZMK, HBD, HBZ, HLA-DMB, HLA-DRA, HMBS, ICAM4, IFI30, IGFBP5, IGSF1, ITGAM, ITM2A, JMJD6, KAT6B, KAT8,
KCNQ2, KLF1, KLHL21, KLRB1, KLRK1, KRT18, KYNU, LEFTY1, LGALS1, LGALS3, LGR5, LITAF, LMNB1, LXN, LYN, LYZ, MAGEH1, MAMLD1, MAZ, METTL5, MICAL2, MINPP1, MMP9, MNDA, MPO,
MRPL49, MRPS16, MS4A3, MS4A4A, MSX1, MT1E, MT1F, MT1G, MT1H, MT1HL1, MT1M, MT1X, MT2A, MXRA7, NDUFAB1, NELL1, NETO2, NME4, NMU, NPTX1, NPTXR, NPY1R, NT5E, OAT, ODC1,
ORC6, PCK1, PCLAF, PCNA, PCP4, PCSK1, PDGFC, PDLIM3, PEG10, PGAM1, PHACTR2, PHLDA1, PHLDA2, PIGF, PITPNC1, PLA2G2A, PLAAT1, PLOD2, PNMA1, POLG2, POLR3E, PPP3CB, PRKAR2B, PRPF4, PRR11,
PTCH1, PTGER3, PTPRN2, PTTG1, RAD51C, RAP1GAP2, REG1A, RELN, RETN, RGCC, RGS1, RGS10, RGS17, RNASE6, RNF125, RPL26L1, RPP38, S100A6, S100P, SAR1A, SAT1, SATB2, SCD, SERPINA1, SERPINA3,
SERPINA7, SERPINB1, SEZ6L2, SH3BGRL, SIRT3, SLBP, SLC25A15, SLC26A2, SLC37A4, SLC38A1, SLC38A2, SLC7A5, SMURF2, SNAP25, SNRPG, SOX9, SPARCL1, SPP1, STC2, STEAP1, STK24, TAL1, TENT5A, TENT5C, TF,
TFF1, TGFBR2, TGIF1, TIAM1, TIMP1, TM4SF1, TMEM158, TNC, TUBB6, TYROBP, USP13, USP7, VSIG4, WEE1, XYLT1, YES1, YRDC, ZBTB16, ZNF160, ZNF721, ZNF83

Down-regulated or lower (245):
ABCC5, ACKR3, ACO2, ACP5, ACTA2, ADAR, ADD3, ADGRG2, ADGRL2, ADO, AHNAK2, AKR1B1, ALDH1A1, ALDH3B2, ANK2, ANK3, ANO1, ANXA4, AP5M1, APOL1, ASPA, ATF3, BBOX1, BCAM, BHLHE41,
BICC1, BNC2, BST2, BTG2, C1R, CA12, CALB1, CAPN3, CAVIN3, CD1A, CD1E, CFH, CHL1, CHRNA3, CHST1, CILP, CLCA2, CLCA4, CLIC5, CNOT4, COL14A1, COXFA4L2, CSRP1, CSRP2, CXCL5,
CYB5R1, CYCS, CYP4B1, DACT1, DAPK1, DCN, DDR2, DEFB1, DNM1L, DOCK4, DPYD, DSC1, DSC3, DZIP1, EEF1D, EFEMP1, EFNA1, EHD3, EIF1AY, EIF3D, EMC2, EMX2, FAM3C, FAR2, FBLN1,
FBLN5, FLG, FLRT3, FMO1, FRMD4B, FXYD3, FZD10, GAB2, GAS7, GATA6, GATM, GBP2, GGCT, GNAI1, GPNMB, GPR143, GPX2, GRAMD2B, GSPT2, GSTT1, HERC6, HNMT, HOXD1, HP, HSPA2,
IDE, IFI16, IFI27, IFIH1, IFIT1, IFIT3, IKBKE, IL1R1, IMPDH2, IRF9, ISL1, KCNJ15, KCNJ2, KCNK1, KIAA0930, KIFAP3, KLF6, KLK10, KLK11, KLK6, KLK8, KRT13, KRT14, LACTB2, LAD1,
LAMP2, LAMP3, LIMK2, LPAR1, LRP12, LRRC32, LTF, LY6D, LY6E, LZTS1, MAL, MAPK6, MCOLN1, ME3, MEF2C, MEOX2, MFHAS1, MGLL, MMP10, MOXD1, MSL1, MSN, MTUS1, MUC5B, MX1,
MX2, MXRA5, MYLK, MYRF, NDNF, NFASC, NID1, NLGN4X, OAS2, OLFML1, OLFML2A, OPTN, OSBPL1A, OXA1L, P4HTM, PAWR, PBX1, PCSK5, PDGFRL, PDZD2, PENK, PFKM, PIR, PLEKHA5, PNMA2,
PPFIBP2, PPP1R3C, PQBP1, PRAME, PRKD2, PRSS12, PTHLH, PTPN13, PTPRZ1, PUF60, QKI, RAB11FIP2, RAPGEF5, RBM23, RCAN2, RCBTB2, REC8, RECK, RFTN1, RGL1, RHOQ, RIMBP2, RRAGD, RTN2, S100A7,
SAMD4A, SCGB1A1, SDC1, SECISBP2L, SELE, SELENBP1, SERPINB3, SERPINB4, SFRP4, SLAMF1, SLC25A6, SLC38A6, SLC7A7, SLIT2, SLIT3, SMPDL3A, SP110, SPRR3, SQSTM1, ST3GAL5, ST6GALNAC2, ST6GALNAC5, STAP2, SULT1C2, SYNM,
TCIM, TENM4, THBS2, THY1, TIMM9, TLE4, TMEM176A, TMEM45A, TMEM47, TNFAIP2, TNFSF10, TP63, TRIM29, UNC13B, VLDLR, WASL, WNT5A, XAF1, ZNF217, ZNF586

Gene list: Chlorogenic-Acid
